# GSK4112

Organism: Homo sapiens
Source: Enrichr library Proteomics Drug Atlas 2023
Set type: proteins whose abundance changes after treatment with a compound
Resource: https://www.nature.com/articles/s41587-022-01539-0

Up-regulated or higher (146):
- NME4 (NME/NM23 nucleoside diphosphate kinase 4)
- RHOA (ras homolog family member A)
- NFAT5 (nuclear factor of activated T cells 5)
- KCNK5 (potassium two pore domain channel subfamily K member 5)
- SFT2D3 (SFT2 domain containing 3)
- PPFIBP1 (PPFIB scaffold protein 1)
- JAG2 (jagged canonical Notch ligand 2)
- INPP4B (inositol polyphosphate-4-phosphatase type II B)
- SGSM1 (small G protein signaling modulator 1)
- ADIPOR1 (adiponectin receptor 1)
- LARGE2 (LARGE xylosyl- and glucuronyltransferase 2)
- ZNF618 (zinc finger protein 618)
- C2CD3 (C2 domain containing 3 centriole elongation regulator)
- TMEM179B (transmembrane protein 179B)
- SPEG (striated muscle enriched protein kinase)
- NEBL (nebulette)
- SCAP (SREBF chaperone)
- SLC6A6 (solute carrier family 6 member 6)
- TRIM5 (tripartite motif containing 5)
- OGDHL (oxoglutarate dehydrogenase L)
- KPTN (kaptin, actin binding protein)
- NAIF1 (nuclear apoptosis inducing factor 1)
- ZNF185 (zinc finger protein 185 with LIM domain)
- WNK2 (WNK lysine deficient protein kinase 2)
- SHFL (shiftless antiviral inhibitor of ribosomal frameshifting)
- SLC4A3 (solute carrier family 4 member 3)
- DTNB (dystrobrevin beta)
- MIB2 (MIB E3 ubiquitin protein ligase 2)
- MBOAT2 (membrane bound glycerophospholipid O-acyltransferase 2)
- CYP24A1 (cytochrome P450 family 24 subfamily A member 1)
- RAPGEF2 (Rap guanine nucleotide exchange factor 2)
- PTOV1 (PTOV1 extended AT-hook containing adaptor protein)
- TGFB1I1 (transforming growth factor beta 1 induced transcript 1)
- RIC1 (RIC1 partner of RAB6A GEF complex)
- KRT222 (keratin 222)
- ELL2 (elongation factor for RNA polymerase II 2)
- MCTP2 (multiple C2 and transmembrane domain containing 2)
- RWDD1 (RWD domain containing 1)
- ORMDL1 (ORMDL sphingolipid biosynthesis regulator 1)
- CCN2 (cellular communication network factor 2)
- MTFR1L (mitochondrial fission regulator 1 like)
- IMMP2L (inner mitochondrial membrane peptidase subunit 2)
- VMA21 (vacuolar ATPase assembly factor VMA21)
- ZNF827 (zinc finger protein 827)
- GKAP1 (G kinase anchoring protein 1)
- SLC25A29 (solute carrier family 25 member 29)
- LTBP1 (latent transforming growth factor beta binding protein 1)
- FAM193B (family with sequence similarity 193 member B)
- ZC4H2 (zinc finger C4H2-type containing)
- CAV1 (caveolin 1)
- MRC2 (mannose receptor C-type 2)
- PODXL (podocalyxin like)
- MDM2 (MDM2 proto-oncogene)
- SLC2A3 (solute carrier family 2 member 3)
- AURKAIP1 (aurora kinase A interacting protein 1)
- CRADD (CARD and death domain containing adaptor protein)
- MTERF4 (mitochondrial transcription termination factor 4)
- IFI35 (interferon induced protein 35)
- DSE (dermatan sulfate epimerase)
- MSX1 (msh homeobox 1)
- SUSD2 (sushi domain containing 2)
- ARAP3 (ArfGAP with RhoGAP domain, ankyrin repeat and PH domain 3)
- TCF7L2 (transcription factor 7 like 2)
- MPHOSPH9 (M-phase phosphoprotein 9)
- REV1 (REV1 DNA directed polymerase)
- MRPL17 (mitochondrial ribosomal protein L17)
- OSMR (oncostatin M receptor)
- CCN1 (cellular communication network factor 1)
- BAHCC1 (BAH domain and coiled-coil containing 1)
- WDR19 (WD repeat domain 19)
- IQGAP2 (IQ motif containing GTPase activating protein 2)
- ATXN7L1 (ataxin 7 like 1)
- RHOBTB3 (Rho related BTB domain containing 3)
- SERGEF (secretion regulating guanine nucleotide exchange factor)
- RABEP2 (rabaptin, RAB GTPase binding effector protein 2)
- TIMP2 (TIMP metallopeptidase inhibitor 2)
- UQCRQ (ubiquinol-cytochrome c reductase complex III subunit VII)
- DMD (dystrophin)
- NR1D2 (nuclear receptor subfamily 1 group D member 2)
- HSPG2 (heparan sulfate proteoglycan 2)
- NACC2 (NACC family member 2)
- SLC38A2 (solute carrier family 38 member 2)
- EHD2 (EH domain containing 2)
- PACRGL (parkin coregulated like)
- BCL7B (BAF chromatin remodeling complex subunit BCL7B)
- TMEM101 (transmembrane protein 101)
- ENGASE (endo-beta-N-acetylglucosaminidase)
- TCOF1 (treacle ribosome biogenesis factor 1)
- RHOD (ras homolog family member D)
- ZNF746 (zinc finger protein 746)
- KLF5 (KLF transcription factor 5)
- PDSS2 (decaprenyl diphosphate synthase subunit 2)
- CTTNBP2 (cortactin binding protein 2)
- RNF17 (ring finger protein 17)
- SNX29 (sorting nexin 29)
- HMGCR (3-hydroxy-3-methylglutaryl-CoA reductase)
- ABAT (4-aminobutyrate aminotransferase)
- ALKBH7 (alkB homolog 7, RNA demethylase)
- CGGBP1 (CGG triplet repeat binding protein 1)
- RFLNB (refilin B)
- MTRF1L (mitochondrial translation release factor 1 like)
- RNF7 (ring finger protein 7)
- KMT2B (lysine methyltransferase 2B)
- ARL4C (ARF like GTPase 4C)
- ABCC3 (ATP binding cassette subfamily C member 3)
- ERBB2 (erb-b2 receptor tyrosine kinase 2)
- SYTL3 (synaptotagmin like 3)
- MICU1 (mitochondrial calcium uptake 1)
- ATG4D (autophagy related 4D cysteine peptidase)
- KCTD14 (potassium channel tetramerization domain containing 14)
- RAC3 (Rac family small GTPase 3)
- TGFB1 (transforming growth factor beta 1)
- RPL37 (ribosomal protein L37)
- LYRM1 (LYR motif containing 1)
- NAV2 (neuron navigator 2)
- TNIP2 (TNFAIP3 interacting protein 2)
- IL17RB (interleukin 17 receptor B)
- PLXND1 (plexin D1)
- E4F1 (E4F transcription factor 1)
- DTX3L (deltex E3 ubiquitin ligase 3L)
- ARHGEF17 (Rho guanine nucleotide exchange factor 17)
- STK36 (serine/threonine kinase 36)
- SIGIRR (single Ig and TIR domain containing)
- ANTXR1 (ANTXR cell adhesion molecule 1)
- GAB1 (GRB2 associated binding protein 1)
- SGSH (N-sulfoglucosamine sulfohydrolase)
- SEPTIN3 (septin 3)
- SYN2 (synapsin II)
- FURIN (furin, paired basic amino acid cleaving enzyme)
- FDFT1 (farnesyl-diphosphate farnesyltransferase 1)
- ARL13B (ARF like GTPase 13B)
- COX16 (cytochrome c oxidase assembly factor COX16)
- ELK1 (ETS transcription factor ELK1)
- SERINC1 (serine incorporator 1)
- SOX4 (SRY-box transcription factor 4)
- PPP1R35 (protein phosphatase 1 regulatory subunit 35)
- NR3C1 (nuclear receptor subfamily 3 group C member 1)
- CST3 (cystatin C)
- KLHL24 (kelch like family member 24)
- DENND5B (DENN domain containing 5B)
- ZBTB5 (zinc finger and BTB domain containing 5)
- LRP6 (LDL receptor related protein 6)
- SEMA6B (semaphorin 6B)
- PDE8A (phosphodiesterase 8A)
- CTDSPL (CTD small phosphatase like)
- TOB2 (transducer of ERBB2, 2)

Down-regulated or lower (143):
- FAM241B (family with sequence similarity 241 member B)
- TPK1 (thiamin pyrophosphokinase 1)
- CALU (calumenin)
- NDST1 (N-deacetylase and N-sulfotransferase 1)
- YAP1 (Yes1 associated transcriptional regulator)
- CALB2 (calbindin 2)
- TSPAN5 (tetraspanin 5)
- DNAL4 (dynein axonemal light chain 4)
- S100A5 (S100 calcium binding protein A5)
- ZNF567 (zinc finger protein 567)
- IFT70B (intraflagellar transport 70B)
- UPP1 (uridine phosphorylase 1)
- SENP7 (SUMO specific peptidase 7)
- CBARP (CACN subunit beta associated regulatory protein)
- UBE2C (ubiquitin conjugating enzyme E2 C)
- NAGLU (N-acetyl-alpha-glucosaminidase)
- PREB (prolactin regulatory element binding)
- KMT2E (lysine methyltransferase 2E (inactive))
- EWSR1 (EWS RNA binding protein 1)
- SLC25A16 (solute carrier family 25 member 16)
- CSTF2 (cleavage stimulation factor subunit 2)
- NENF (neudesin neurotrophic factor)
- KLF13 (KLF transcription factor 13)
- GID8 (GID complex subunit 8 homolog)
- PAQR7 (progestin and adipoQ receptor family member 7)
- FUBP1 (far upstream element binding protein 1)
- ZFPL1 (zinc finger protein like 1)
- TAF1B (TATA-box binding protein associated factor, RNA polymerase I subunit B)
- MIEN1 (migration and invasion enhancer 1)
- ZNF711 (ZFX family zinc finger ZNF711)
- M1AP (meiosis 1 associated protein)
- GALNT6 (polypeptide N-acetylgalactosaminyltransferase 6)
- TMC7 (transmembrane channel like 7)
- ZNF721 (zinc finger protein 721)
- MIF (macrophage migration inhibitory factor)
- PTMA (prothymosin alpha)
- BIRC5 (baculoviral IAP repeat containing 5)
- TSPAN31 (tetraspanin 31)
- RNFT2 (ring finger protein, transmembrane 2)
- TTC3 (tetratricopeptide repeat domain 3)
- PIGA (phosphatidylinositol glycan anchor biosynthesis class A)
- CUX1 (cut like homeobox 1)
- SGCE (sarcoglycan epsilon)
- FOSB (FosB proto-oncogene, AP-1 transcription factor subunit)
- TATDN2 (TatD DNase domain containing 2)
- TXN2 (thioredoxin 2)
- GPCPD1 (glycerophosphocholine phosphodiesterase 1)
- KRT8 (keratin 8)
- ZNRD2 (zinc ribbon domain containing 2)
- S100A14 (S100 calcium binding protein A14)
- STC2 (stanniocalcin 2)
- MED28 (mediator complex subunit 28)
- FLNA (filamin A)
- BSDC1 (BSD domain containing 1)
- CHCHD4 (coiled-coil-helix-coiled-coil-helix domain containing 4)
- PANK3 (pantothenate kinase 3)
- FAM241A (family with sequence similarity 241 member A)
- TYK2 (tyrosine kinase 2)
- TRIM39 (tripartite motif containing 39)
- ZDHHC6 (zDHHC palmitoyltransferase 6)
- SLC7A11 (solute carrier family 7 member 11)
- SESN2 (sestrin 2)
- VAMP7 (vesicle associated membrane protein 7)
- FAM133B (family with sequence similarity 133 member B)
- HHEX (hematopoietically expressed homeobox)
- GNB5 (G protein subunit beta 5)
- LIMCH1 (LIM and calponin homology domains 1)
- ZNF22 (zinc finger protein 22)
- PLAUR (plasminogen activator, urokinase receptor)
- DBI (diazepam binding inhibitor, acyl-CoA binding protein)
- ZNF197 (zinc finger protein 197)
- ADIRF (adipogenesis regulatory factor)
- BORCS6 (BLOC-1 related complex subunit 6)
- SVIP (small VCP interacting protein)
- LRCH4 (leucine rich repeats and calponin homology domain containing 4)
- FLYWCH1 (FLYWCH-type zinc finger 1)
- TWSG1 (twisted gastrulation BMP signaling modulator 1)
- MTPN (myotrophin)
- TPM4 (tropomyosin 4)
- ZNF503 (zinc finger protein 503)
- GPATCH3 (G-patch domain containing 3)
- KLHL9 (kelch like family member 9)
- ANKRD46 (ankyrin repeat domain 46)
- NRP1 (neuropilin 1)
- TMSB10 (thymosin beta 10)
- NUP62 (nucleoporin 62)
- TBC1D8 (TBC1 domain family member 8)
- IGBP1 (immunoglobulin binding protein 1)
- SPC24 (SPC24 component of NDC80 kinetochore complex)
- GPT2 (glutamic--pyruvic transaminase 2)
- ASTE1 (asteroid structure-specific endonuclease 1)
- BET1L (Bet1 golgi vesicular membrane trafficking protein like)
- AZGP1 (alpha-2-glycoprotein 1, zinc-binding)
- CNOT8 (CCR4-NOT transcription complex subunit 8)
- MAP3K5 (mitogen-activated protein kinase kinase kinase 5)
- SLC25A52 (solute carrier family 25 member 52)
- CIRSR (corepressor of RBPJ and splicing regulator)
- PHF1 (PHD finger protein 1)
- ARHGEF4 (Rho guanine nucleotide exchange factor 4)
- UBQLN1 (ubiquilin 1)
- OSTM1 (osteoclastogenesis associated transmembrane protein 1)
- DNAJC14 (DnaJ heat shock protein family (Hsp40) member C14)
- ZNF91 (zinc finger protein 91)
- IKBKG (inhibitor of nuclear factor kappa B kinase regulatory subunit gamma)
- GLDC (glycine decarboxylase)
- ZNF428 (zinc finger protein 428)
- GCSH (glycine cleavage system protein H)
- EVI5L (ecotropic viral integration site 5 like)
- GINS4 (GINS complex subunit 4)
- DCTN2 (dynactin subunit 2)
- MZT2B (mitotic spindle organizing protein 2B)
- SYAP1 (synapse associated protein 1)
- CCDC97 (coiled-coil domain containing 97)
- ERH (ERH mRNA splicing and mitosis factor)
- CEP295 (centrosomal protein 295)
- USP45 (ubiquitin specific peptidase 45)
- LTBP3 (latent transforming growth factor beta binding protein 3)
- DHRS3 (dehydrogenase/reductase 3)
- CCDC57 (coiled-coil domain containing 57)
- CSTF2T (cleavage stimulation factor subunit 2 tau variant)
- GRAMD2A (GRAM domain containing 2A)
- TPM3 (tropomyosin 3)
- CDC34 (cell division cycle 34, ubiquitin conjugating enzyme)
- TNFRSF6B (TNF receptor superfamily member 6b)
- KCNN4 (potassium calcium-activated channel subfamily N member 4)
- CEBPB (CCAAT enhancer binding protein beta)
- RHBDD1 (rhomboid domain containing 1)
- MIGA1 (mitoguardin 1)
- SMPD4 (sphingomyelin phosphodiesterase 4)
- LSM1 (LSM1 homolog, mRNA degradation associated)
- FER1L5 (fer-1 like family member 5)
- PEX19 (peroxisomal biogenesis factor 19)
- CYP4F22 (cytochrome P450 family 4 subfamily F member 22)
- UBQLN4 (ubiquilin 4)
- PTPN21 (protein tyrosine phosphatase non-receptor type 21)
- NFU1 (NFU1 iron-sulfur cluster scaffold)
- ALG12 (ALG12 alpha-1,6-mannosyltransferase)
- DERPC (DERPC proline and glycine rich nuclear protein)
- TINF2 (TERF1 interacting nuclear factor 2)
- ZNF417 (zinc finger protein 417)
- HOMEZ (homeobox and leucine zipper encoding)
- CALM2 (calmodulin 2)
- TMEM231 (transmembrane protein 231)
